Gene list: CRCGN015_MCF10A.WT.HP_24H:G03
Species: Homo sapiens
Database: Harmonizome dataset Carcinogenome Chemical Perturbation Carcinogenicity Signatures
Description: nifedipine 11.22 um perturbation at 24 h in MCF10A.WT.HP (Carcinogenome)
Set type: small molecule perturbation
Association: gene-small molecule perturbation associations by differential expression of gene following small molecule perturbation
Measurement: gene expression by L1000 assay

Increased expression (28):
MAMLD1, AGR2, AXIN1, COMP, HBA1, ADGRE5, VGLL4, TGFBR2, APBB2, MNAT1, ACAA1, SRC, ESYT1, TEAD1, GET1, NFATC3, RALY, OLFML2B, RBM12B, RRS1, ISLR, TBX2, MAPK1, RAB23, KCNJ8,
TENT5A, ANKRD28, SGTA

Decreased expression (28):
MSN PCCB PCNA KIF14 BAG3 CHIC2 RBM34 XPNPEP1 TMEM230 CRNKL1 PFN1 STXBP2 PLAAT3 PTK2 MCM6 CDS2 ASPM KIF16B CD81 ZNF532 SALL1 NSFL1C LRRC8D USP9Y SLC25A44
PANK2 DDRGK1 PRPSAP2
